Screen: Increased sensitivity to drug in HCT 116, JQ1 1 µM
Species: Homo sapiens
Database: BioGRID ORCS
Description: KO of hit genes results in increased sensitivity to JQ1|Authors used a threshold of RSA.Down < -2 for significance
Cells: HCT 116 (Colorectal Cancer Cell Line)
Setup: Drug Exposure, 15 Days, JQ1 1 µM
Phenotype: response to chemicals
Library: CRISPRn (Kirkland, 2021) (CRISPRn, knockout, Cas9)
Format: Pool, negative selection
Genes scored: 425
Analysis: RSA
Study: Estoppey D (2021), PMID 34805786

Hits (425):
ATP2C1, PDCD10, KEAP1, TCEA1, THAP12, OTUD5, CTDSPL2, PPP2R3C, CUL3, DGKD, CAB39, ETV5, DUSP5, YPEL5, PTEN, TMEM165, ZFAT, MEAF6, GIGYF2, TSC2, RBM27, GTF2H5, UROD, CELF1, SCAF8,
TARDBP, AP2S1, ELAVL1, THAP11, PAXIP1, CEP43, USP9X, TRAF2, MRFAP1, PFN1, AGPAT2, NELFA, PPP6C, TIAL1, CENPU, RGP1, DAZAP1, INIP, EIF4E2, PSTK, ING3, TBPL1, PCBP1, TRIP12, SCNM1,
TMX1, FAM110D, SNRPB2, FOCAD, UBE2F, TXNRD1, FAM117B, SKIC2, KCTD10, TNFAIP8L2-SCNM1, SRCAP, FBXW10, UFD1, TIPRL, USP15, UBE2K, ARID4B, PTPA, AP2M1, CDK6, TAOK1, TFRC, ICE2, PARG, SLBP,
ZFP64, NPRL3, ATG2A, VCF1, NAA30, ELOF1, SNRNP27, MYO9B, SNAPC5, CARNMT1, PTRH2, CHD8, RASIP1, OGA, LEO1, USP37, SMG8, SOD2, DSCC1, XRCC1, NUP62, WDR12, SLC25A1, DHX29, EPC1,
MAVS, RPL27, YWHAE, CCM2L, USF2, CHD1L, DNAI2, UBA6, TRA2B, BOD1L1, CAND1, KLK4, SCYL1, TSC22D3, COPS6, MYOC, SGMS1, DPAGT1, AVEN, CLNS1A, TTYH1, NUP98, PPM1A, EXO1, EIF4ENIF1,
UBR5, PTGES2, IFI30, RIC1, DPH1, TROAP, PPIL1, NCOA4, EDN2, HIRA, RNF7, CABIN1, CDC73, SPINT1, CDC37L1, DPY19L2, PPCS, LIPT1, PHF8, NLGN2, NAMPT, BIRC2, PFDN2, PSMD6, ACTR5,
MAP3K7CL, RAD9A, SART1, ANKRD17, SUB1, CCT6A, SMG9, FERMT2, ASPRV1, FIBP, COPS4, RPL9, AGK, GABPA, FMNL2, THRAP3, FANCM, DNAJB3P, RAD51B, PROK2, DMTF1, CKAP4, STAG1, NELFB, DAP,
ITPRIP, CYB5R4, CENPQ, COASY, INTS13, VPS9D1, SOX12, HMMR, EEF1B2, POLR3C, NSL1, SNRPF, GBA2, INTS6, DEPDC5, SEPSECS, HHEX, CSDE1, ITPRIPL1, NUP205, CHST12, STRAP, ESF1, LSP1, TSR2,
SLC25A10, SIAH1, ARIH2, PIGH, PI4K2B, ZPR1, NFRKB, MYLK3, ZNF506, CENPP, NF2, MRGBP, TAF1, COPS3, MSLN, ACY3, SKIC3, USP38, BRAP, CENPO, GPKOW, ODF2, PCP2, MCM9, DNAJC8,
SGPP1, BIRC6, MYT1L, CEP350, NOD2, TRMT10B, TSC1, DTYMK, SLC25A39, CENPH, ATG9A, RSF1, MACF1, NBAS, PPP1R12A, GGNBP2, SLC4A2, INTS10, DDX6, NARS1, LOXL4, DNM2, WDR7, UVRAG, CBARP,
ATXN7L1, SMAP2, CAVIN3, CDC45, JPH1, SIGLEC9, ACO2, GCK, STX18, RNF20, L1TD1, DR1, TMED10, CDK5, SENP5, FAM76A, TEX19, ARHGAP31, COPS7B, ZNF395, KRT40, LMCD1, NT5C, BET1, FUS,
ZZZ3, WSCD2, NAE1, SHROOM1, MT4, ATR, CS, MARK3, CHD4, MSTO1, UBE2L3, NAA25, RBFOX2, CD164L2, SLC25A41, DDX59, GTF2F1, MAGI2, NPC1L1, ATM, LRWD1, KIAA1671, RUBCNL, RPAP2, ADSS2,
JAM2, GRAMD4, MMS19, CFL1, RAB29, KLC4, FDXR, CHRND, UCHL5, TOPBP1, TP53TG3D, MGAT5B, GEMIN4, EWSR1, ACSM5, CNP, ZBED2, KCND3, NPAT, MBD2, ARL15, SLC35A1, BTAF1, MUC22, USP14,
MEAK7, UNC50, MYT1, NDUFB11, GTF3A, ALKBH6, ACTG1, ATAD5, NUP43, INTS14, UCK1, HCFC1, EVI5, YWHAZ, CHCHD10, ERO1B, ATG13, PRODH2, RPE, COPS8, NOSIP, ECT2, THAP4, USP8, CYP1B1,
SLC34A1, MOSPD3, AKIRIN2, TTC1, SURF2, DDX27, MAEA, LINC03042, SOX4, SYF2, TRAPPC1, HAUS5, CLIP1, CAPN10, PTPRK, LORICRIN, FKBP5, SBNO1, STOML1, METTL27, KRTAP24-1, TUBA4A, NHSL1, HTR1F, ARHGAP32,
TAF4, H3-3B, SPIN3, CRACD, TESK1, TAB1, NPC1, SARNP, L3MBTL3, FH, COX17, PRRC1, SRP9, BAP1, AGFG1, RPLP2, C1QTNF2, ZNF335, CDK4, CD81, ATP6V1A, ENPP7, RPS7, ZNF680, SNRPD2,
CCDC34, GNPTAB, KHSRP, TXNL4A, ZNF687, SYCE1L, SHANK1, MSL1, CCDC50, TOMM70, ATXN1, BICDL1, SLC25A46, ELAVL4, MGAT4B, PAOX, KIF19, TXNDC16, ITPKA, IFFO1, GAB2, SIVA1, POLR1H, TAF11, B4GALT7
